Gene set: Finasteride_NCI-H2030
Species: Homo sapiens
Database: Harmonizome dataset Tahoe Therapeutics Tahoe 100M Perturbation Atlas
Description: Finasteride perturbation in NCI-H2030 cell line (Tahoe Therapeutics)
Set type: drug perturbation
Association: gene-drug perturbation associations by differential expression of gene following drug perturbation
Measurement: gene expression by RNA-seq

Increased expression (100):
FTH1 PM20D1 AKAP12 PDE4D TM4SF1 TFPI2 GRAMD1B HSP90AB1 WWOX TOP2A HSP90AA1 ITGB1 TPM3 FGB NPM1 HNRNPA2B1 HSPA8 PRKDC EEF1A1 SPTBN1 DYNC1H1 RPL26 ERRFI1 HSPD1 MKI67
CYP24A1 MYH9 BIRC3 ETS1 MYL6 RPS12 CANX TFPI RRM2 HNRNPA1 STAT1 DDX5 HNRNPU RPS18 EEF2 PNN JAK1 RPL4 CALM2 PDIA6 CENPF TAF15 APP NAMPT RPS7
FAM168A DNAJC5 ENO1 THBS1 BIRC2 PSMD14 YBX1 NAP1L1 PPP1R15A CALR XRCC6 BZW1 HADHA BUB1 B2M YWHAQ AREG EEF1G IGF1R PFKP STAT3 MTHFD1 RPL7 SYNCRIP ANXA5
CTNNA1 CCT5 CAMTA1 RPS2 ADGRG6 AATF ASPH TCIM ZNF410 RFWD3 DEK NOLC1 NRG1 CDC42 DHX9 LAMB1 IQGAP3 ILF3 MATR3 SET HYOU1 BMP6 ACTR3 TOP2B ABTB2

Decreased expression (100):
- GAPDH (glyceraldehyde-3-phosphate dehydrogenase)
- TMSB10 (thymosin beta 10)
- MT2A (metallothionein 2A)
- VIM (vimentin)
- IGF2 (insulin like growth factor 2)
- ROBO2 (roundabout guidance receptor 2)
- FTL (ferritin light chain)
- DOCK4 (dedicator of cytokinesis 4)
- ERO1A (endoplasmic reticulum oxidoreductase 1 alpha)
- ACTG1 (actin gamma 1)
- HDAC9 (histone deacetylase 9)
- SVIL (supervillin)
- CMIP (c-Maf inducing protein)
- ARIH1 (ariadne RBR E3 ubiquitin protein ligase 1)
- FMNL2 (formin like 2)
- PITPNC1 (phosphatidylinositol transfer protein cytoplasmic 1)
- PARD3 (par-3 family cell polarity regulator)
- FNDC3B (fibronectin type III domain containing 3B)
- ERBIN (erbb2 interacting protein)
- S100A6 (S100 calcium binding protein A6)
- SLC38A2 (solute carrier family 38 member 2)
- CITED2 (Cbp/p300 interacting transactivator with ED-rich tail 2)
- SRGAP1 (SLIT-ROBO Rho GTPase activating protein 1)
- USP34 (ubiquitin specific peptidase 34)
- EXT1 (exostosin glycosyltransferase 1)
- ZNF207 (zinc finger protein 207)
- IGFBP3 (insulin like growth factor binding protein 3)
- SIPA1L1 (signal induced proliferation associated 1 like 1)
- P4HB (prolyl 4-hydroxylase subunit beta)
- ARHGEF28 (Rho guanine nucleotide exchange factor 28)
- POTEF (POTE ankyrin domain family member F)
- RICTOR (RPTOR independent companion of MTOR complex 2)
- PFN1 (profilin 1)
- ABL2 (ABL proto-oncogene 2, non-receptor tyrosine kinase)
- ASH1L (ASH1 like histone lysine methyltransferase)
- EGFR (epidermal growth factor receptor)
- BASP1 (brain abundant membrane attached signal protein 1)
- GLG1 (golgi glycoprotein 1)
- RAB1A (RAB1A, member RAS oncogene family)
- AKAP13 (A-kinase anchoring protein 13)
- HERC4 (HECT and RLD domain containing E3 ubiquitin protein ligase 4)
- IER3 (immediate early response 3)
- TRIO (trio Rho guanine nucleotide exchange factor)
- FLNB (filamin B)
- RERE (arginine-glutamic acid dipeptide repeats)
- RBM25 (RNA binding motif protein 25)
- PUM2 (pumilio RNA binding family member 2)
- NFAT5 (nuclear factor of activated T cells 5)
- THSD4 (thrombospondin type 1 domain containing 4)
- JMJD1C (jumonji domain containing 1C)
- SMURF2 (SMAD specific E3 ubiquitin protein ligase 2)
- SMAD2 (SMAD family member 2)
- MAP3K5 (mitogen-activated protein kinase kinase kinase 5)
- NDRG1 (N-myc downstream regulated 1)
- SBF2 (SET binding factor 2)
- ITCH (itchy E3 ubiquitin protein ligase)
- TBC1D8 (TBC1 domain family member 8)
- STRN3 (striatin 3)
- BIRC6 (baculoviral IAP repeat containing 6)
- UGCG (UDP-glucose ceramide glucosyltransferase)
- CHD9 (chromodomain helicase DNA binding protein 9)
- TPD52 (tumor protein D52)
- SHANK2 (SH3 and multiple ankyrin repeat domains 2)
- UTRN (utrophin)
- PKM (pyruvate kinase M1/2)
- LOC102724023 (glutamine amidotransferase class 1 domain containing 3B)
- MTHFD1L (methylenetetrahydrofolate dehydrogenase (NADP+ dependent) 1 like)
- MLLT10 (MLLT10 histone lysine methyltransferase DOT1L cofactor)
- PHF20 (PHD finger protein 20)
- ZFHX3 (zinc finger homeobox 3)
- FAM107B (family with sequence similarity 107 member B)
- MKLN1 (muskelin 1)
- MARK3 (microtubule affinity regulating kinase 3)
- HMGA1 (high mobility group AT-hook 1)
- PTPRJ (protein tyrosine phosphatase receptor type J)
- CUX1 (cut like homeobox 1)
- SLC35F3 (solute carrier family 35 member F3)
- SIK3 (SIK family kinase 3)
- HLA-B (major histocompatibility complex, class I, B)
- COPA (coat protein complex I subunit alpha)
- WAC (WW domain containing adaptor with coiled-coil)
- NF1 (neurofibromin 1)
- SPDYA (speedy/RINGO cell cycle regulator family member A)
- AK1 (adenylate kinase 1)
- SERPINE2 (serpin family E member 2)
- IGFBP4 (insulin like growth factor binding protein 4)
- YY1 (YY1 transcription factor)
- GPRC5A (G protein-coupled receptor class C group 5 member A)
- RBM39 (RNA binding motif protein 39)
- PTPN14 (protein tyrosine phosphatase non-receptor type 14)
- DENND5B (DENN domain containing 5B)
- GNB1 (G protein subunit beta 1)
- INO80 (INO80 complex ATPase subunit)
- KYNU (kynureninase)
- EGR1 (early growth response 1)
- BMPR2 (bone morphogenetic protein receptor type 2)
- ACACA (acetyl-CoA carboxylase alpha)
- DIP2B (DIP2 acetate--CoA ligase B (putative))
- RAB7A (RAB7A, member RAS oncogene family)
- SREK1 (splicing regulatory glutamic acid and lysine rich protein 1)
